Gene set: Edoxaban (tosylate monohydrate)_A549
Species: Homo sapiens
Database: Harmonizome dataset Tahoe Therapeutics Tahoe 100M Perturbation Atlas
Description: Edoxaban (tosylate monohydrate) perturbation in A549 cell line (Tahoe Therapeutics)
Set type: drug perturbation
Association: gene-drug perturbation associations by differential expression of gene following drug perturbation
Measurement: gene expression by RNA-seq

Increased expression (100):
AKAP12, SERPINE1, PABPC1, MYH9, TNIP1, TMSB10, PLEC, ANGPTL4, EIF1, EEF2, PGK1, PTMA, RPS19, TOP2A, MT2A, RPL3, RPL4, HSPD1, TBC1D8, RPL23, HSP90AB1, PFKP, SRRM2, IGFBP4, KRT7,
TMSB4X, VIM, ACTG1, CYP24A1, FTH1, NUP58, PPP1R15A, PTPRJ, PTPRF, LMNA, HNRNPU, C3, AKR1C2, KRT81, SPTBN1, ADM, PKM, TPI1, AHNAK, RPS4X, RPL35A, BHLHE40, EEF1G, MT1X, RPL7A,
HECTD1, RPS3, MINK1, ESYT2, DGKD, ANKRD11, TUBB, EIF4A1, HILPDA, NME2, KRT18, SRGN, RBPJ, CEMIP, WDR45B, CALR, KRT8, RPL8, FLNA, NACA, UBE2O, RPS17, KLF10, FBL, RNF145,
SUPT5H, RACK1, NCOR2, HNRNPA1, LOC112694756, PABPN1, MTUS1, SSRP1, LGR4, LDHB, DIP2C, HDGF, LPIN2, TOMM20, HIF1A, RPS15A, MCL1, RPL37A, AGFG1, RPL26, ROBO1, MYL6, CASC3, CHD3, TAF15

Decreased expression (100):
- PDE4D (phosphodiesterase 4D)
- EFNA5 (ephrin A5)
- PDE10A (phosphodiesterase 10A)
- PITPNC1 (phosphatidylinositol transfer protein cytoplasmic 1)
- EXT1 (exostosin glycosyltransferase 1)
- EGFR (epidermal growth factor receptor)
- TM4SF1 (transmembrane 4 L six family member 1)
- KYNU (kynureninase)
- ANXA2 (annexin A2)
- GRB10 (growth factor receptor bound protein 10)
- GAPDH (glyceraldehyde-3-phosphate dehydrogenase)
- GBE1 (1,4-alpha-glucan branching enzyme 1)
- STC1 (stanniocalcin 1)
- VCL (vinculin)
- ALCAM (activated leukocyte cell adhesion molecule)
- ZSWIM6 (zinc finger SWIM-type containing 6)
- NDRG1 (N-myc downstream regulated 1)
- IMMP2L (inner mitochondrial membrane peptidase subunit 2)
- FNDC3B (fibronectin type III domain containing 3B)
- DCBLD2 (discoidin, CUB and LCCL domain containing 2)
- AUTS2 (activator of transcription and developmental regulator AUTS2)
- ASPH (aspartate beta-hydroxylase)
- CD44 (CD44 molecule (IN blood group))
- SLC35F3 (solute carrier family 35 member F3)
- ITGA2 (integrin subunit alpha 2)
- PDLIM5 (PDZ and LIM domain 5)
- DOCK5 (dedicator of cytokinesis 5)
- FAM107B (family with sequence similarity 107 member B)
- FBXO11 (F-box protein 11)
- ELL2 (elongation factor for RNA polymerase II 2)
- PAPPA (pappalysin 1)
- PARD3 (par-3 family cell polarity regulator)
- GOLGB1 (golgin B1)
- MKLN1 (muskelin 1)
- ZBTB20 (zinc finger and BTB domain containing 20)
- TFPI (tissue factor pathway inhibitor)
- ARIH1 (ariadne RBR E3 ubiquitin protein ligase 1)
- LIMCH1 (LIM and calponin homology domains 1)
- ERN1 (endoplasmic reticulum to nucleus signaling 1)
- OSMR (oncostatin M receptor)
- MYO10 (myosin X)
- NRIP1 (nuclear receptor interacting protein 1)
- ABL2 (ABL proto-oncogene 2, non-receptor tyrosine kinase)
- KIRREL3 (kirre like nephrin family adhesion molecule 3)
- TXNRD1 (thioredoxin reductase 1)
- PRKCA (protein kinase C alpha)
- FRMD6 (FERM domain containing 6)
- SAMD4A (sterile alpha motif domain containing 4A)
- SPAG9 (sperm associated antigen 9)
- TPM1 (tropomyosin 1)
- MAML3 (mastermind like transcriptional coactivator 3)
- SIPA1L3 (signal induced proliferation associated 1 like 3)
- HIVEP2 (HIVEP zinc finger 2)
- MYO1E (myosin IE)
- LAMC2 (laminin subunit gamma 2)
- DUSP16 (dual specificity phosphatase 16)
- VMP1 (vacuole membrane protein 1)
- RAI14 (retinoic acid induced 14)
- HMGA2 (high mobility group AT-hook 2)
- PLOD2 (procollagen-lysine,2-oxoglutarate 5-dioxygenase 2)
- IQGAP1 (IQ motif containing GTPase activating protein 1)
- PALLD (palladin, cytoskeletal associated protein)
- EIF4G2 (eukaryotic translation initiation factor 4 gamma 2)
- SRGAP1 (SLIT-ROBO Rho GTPase activating protein 1)
- ARHGAP26 (Rho GTPase activating protein 26)
- GLS2 (glutaminase 2)
- MAP1B (microtubule associated protein 1B)
- KCNMA1 (potassium calcium-activated channel subfamily M alpha 1)
- PHLDB2 (pleckstrin homology like domain family B member 2)
- BMAL2 (basic helix-loop-helix ARNT like 2)
- EHBP1 (EH domain binding protein 1)
- TNS3 (tensin 3)
- ARHGAP5 (Rho GTPase activating protein 5)
- FNIP1 (folliculin interacting protein 1)
- PTGS2 (prostaglandin-endoperoxide synthase 2)
- PCSK5 (proprotein convertase subtilisin/kexin type 5)
- JMJD1C (jumonji domain containing 1C)
- SMURF2 (SMAD specific E3 ubiquitin protein ligase 2)
- LMO7 (LIM domain 7)
- CD55 (CD55 molecule (Cromer blood group))
- PTK2 (protein tyrosine kinase 2)
- PTPRM (protein tyrosine phosphatase receptor type M)
- NHS (NHS actin remodeling regulator)
- INTS6 (integrator complex subunit 6)
- PTBP3 (polypyrimidine tract binding protein 3)
- KANK1 (KN motif and ankyrin repeat domains 1)
- CRIM1 (cysteine rich transmembrane BMP regulator 1)
- TRIP12 (thyroid hormone receptor interactor 12)
- IGFBP3 (insulin like growth factor binding protein 3)
- AKAP13 (A-kinase anchoring protein 13)
- CMIP (c-Maf inducing protein)
- ZCCHC7 (zinc finger CCHC-type containing 7)
- NRG1 (neuregulin 1)
- HERC4 (HECT and RLD domain containing E3 ubiquitin protein ligase 4)
- DSCAM (DS cell adhesion molecule)
- CSGALNACT1 (chondroitin sulfate N-acetylgalactosaminyltransferase 1)
- RICTOR (RPTOR independent companion of MTOR complex 2)
- ATP2B1 (ATPase plasma membrane Ca2+ transporting 1)
- DOCK4 (dedicator of cytokinesis 4)
- RAD51B (RAD51 paralog B)
